ifenprodil-7404
Homo sapiens, Harmonizome dataset CMAP Signatures of Differentially Expressed Genes for Small Molecules

Set type: small molecule perturbation
Association: gene-small molecule associations by differential expression of gene following small molecule perturbation
Measurement: gene expression by microarray

Increased expression (99):
- ACTR5 (actin related protein 5)
- ALDH1L1 (aldehyde dehydrogenase 1 family member L1)
- ALDH4A1 (aldehyde dehydrogenase 4 family member A1)
- ANKEF1 (ankyrin repeat and EF-hand domain containing 1)
- APBB2 (amyloid beta precursor protein binding family B member 2)
- ARVCF (ARVCF delta catenin family member)
- ASF1A (anti-silencing function 1A histone chaperone)
- ASPHD1 (aspartate beta-hydroxylase domain containing 1)
- B3GALT4 (beta-1,3-galactosyltransferase 4)
- BAK1 (BCL2 antagonist/killer 1)
- C1QTNF3 (C1q and TNF related 3)
- CCDC68 (coiled-coil domain containing 68)
- CDK20 (cyclin dependent kinase 20)
- CNGB3 (cyclic nucleotide gated channel subunit beta 3)
- CREBZF (CREB/ATF bZIP transcription factor)
- DACH1 (dachshund family transcription factor 1)
- DCAF1 (DDB1 and CUL4 associated factor 1)
- DST (dystonin)
- DYNC2H1 (dynein cytoplasmic 2 heavy chain 1)
- DZANK1 (double zinc ribbon and ankyrin repeat domains 1)
- EFNB3 (ephrin B3)
- EHD1 (EH domain containing 1)
- FGF4 (fibroblast growth factor 4)
- FHL1 (four and a half LIM domains 1)
- FLCN (folliculin)
- GLRX (glutaredoxin)
- GOSR2 (golgi SNAP receptor complex member 2)
- GPATCH2L (G-patch domain containing 2 like)
- GRK2 (G protein-coupled receptor kinase 2)
- HBS1L (HBS1 like translational GTPase)
- HFE (homeostatic iron regulator)
- HPS1 (HPS1 biogenesis of lysosomal organelles complex 3 subunit 1)
- IFITM1 (interferon induced transmembrane protein 1)
- IGHG1 (immunoglobulin heavy constant gamma 1 (G1m marker))
- IL11 (interleukin 11)
- IL1RAPL2 (interleukin 1 receptor accessory protein like 2)
- INPP4A (inositol polyphosphate-4-phosphatase type I A)
- JMJD4 (jumonji domain containing 4)
- KAT2A (lysine acetyltransferase 2A)
- KCNN1 (potassium calcium-activated channel subfamily N member 1)
- KCNS1 (potassium voltage-gated channel modifier subfamily S member 1)
- KCTD7 (potassium channel tetramerization domain containing 7)
- LONP2 (lon peptidase 2, peroxisomal)
- LPAR1 (lysophosphatidic acid receptor 1)
- MAGI2 (membrane associated guanylate kinase, WW and PDZ domain containing 2)
- MAN1A2 (mannosidase alpha class 1A member 2)
- MAPRE3 (microtubule associated protein RP/EB family member 3)
- MBD1 (methyl-CpG binding domain protein 1)
- MLLT3 (MLLT3 super elongation complex subunit)
- MMRN2 (multimerin 2)
- MRPS11 (mitochondrial ribosomal protein S11)
- MVD (mevalonate diphosphate decarboxylase)
- NCAPH2 (non-SMC condensin II complex subunit H2)
- NECTIN3 (nectin cell adhesion molecule 3)
- NF2 (NF2, moesin-ezrin-radixin like (MERLIN) tumor suppressor)
- NOL10 (nucleolar protein 10)
- NOS1 (nitric oxide synthase 1)
- NR4A2 (nuclear receptor subfamily 4 group A member 2)
- NYNRIN (NYN domain and retroviral integrase containing)
- OR1D2 (olfactory receptor family 1 subfamily D member 2)
- PATJ (PATJ crumbs cell polarity complex component)
- PCSK6 (proprotein convertase subtilisin/kexin type 6)
- PGGT1B (protein geranylgeranyltransferase type I subunit beta)
- PLAGL1 (PLAG1 like zinc finger 1)
- PLK3 (polo like kinase 3)
- PLK4 (polo like kinase 4)
- PLPP3 (phospholipid phosphatase 3)
- PODNL1 (podocan like 1)
- PPP6R2 (protein phosphatase 6 regulatory subunit 2)
- PRPH (peripherin)
- PTGDS (prostaglandin D2 synthase)
- QKI (QKI, KH domain containing RNA binding)
- RAB40C (RAB40C, member RAS oncogene family)
- RABGAP1 (RAB GTPase activating protein 1)
- RASSF1 (Ras association domain family member 1)
- RNF43 (ring finger protein 43)
- RPS4Y1 (ribosomal protein S4 Y-linked 1)
- RUFY3 (RUN and FYVE domain containing 3)
- SFI1 (SFI1 centrin binding protein)
- SFXN3 (sideroflexin 3)
- SIK2 (salt inducible kinase 2)
- SRPK2 (SRSF protein kinase 2)
- ST3GAL5 (ST3 beta-galactoside alpha-2,3-sialyltransferase 5)
- STX7 (syntaxin 7)
- TBX19 (T-box transcription factor 19)
- TDRD1 (tudor domain containing 1)
- TESK2 (testis associated actin remodelling kinase 2)
- TM4SF5 (transmembrane 4 L six family member 5)
- TNFAIP3 (TNF alpha induced protein 3)
- TNFRSF25 (TNF receptor superfamily member 25)
- TXNRD2 (thioredoxin reductase 2)
- USP34 (ubiquitin specific peptidase 34)
- VAMP1 (vesicle associated membrane protein 1)
- VLDLR (very low density lipoprotein receptor)
- YTHDC2 (YTH N6-methyladenosine RNA binding protein C2)
- ZNF211 (zinc finger protein 211)
- ZNF512B (zinc finger protein 512B)
- ZNF614 (zinc finger protein 614)
- ZSCAN2 (zinc finger and SCAN domain containing 2)

Decreased expression (97):
ABHD18, ABLIM3, ADAM15, AHDC1, ANKZF1, ANXA2P3, ASH1L, ATXN2, BBOF1, BRPF1, C10orf88, C11orf68, C6orf47, CASP3, CCNE1, CDK5RAP2, CEP97, CHMP7, CHST10, CIC, CINP, CNPY3, CORO2A, CPPED1, DAPP1,
DCP1A, DNAJC17, DNAL4, DVL1, ECHDC2, EDEM1, ELOVL4, EPHA4, ERCC5, FAAP24, FAM53B, FOXRED2, FZD4, GAB2, GALK1, GJA1, GTF2A1, IGFLR1, ITGA5, LHPP, LRRC20, LRRC37A2, LRRC49, METTL25B, MITF,
MMP9, MOCS3, NRSN2, PADI2, PARP16, PC, PER3, PGP, PIBF1, PIEZO1, PLCB3, PMP22, PRKRIP1, PUS7L, RAPGEFL1, RCOR3, REEP4, RFTN1, RNF126P1, RNF170, RRP1, SAV1, SCD5, SFT2D2, SGK1,
SH3BGR, SKA1, SLC12A9, SLC25A23, SLC37A1, SMARCAL1, SNIP1, TBC1D17, TMEM209, TRAF2, TRAPPC14, TSC22D4, TUBGCP5, TWF2, UGGT2, VPS39, XRCC3, XYLT2, ZBTB3, ZCWPW1, ZNF106, ZNF276
